Set: BRD-K37150847_methyl (3-phenyl-1H-indazol-1-yl)acetate BRD-K37150847_MCF7_24.0_h_10.0_um
Species: Homo sapiens
Database: Harmonizome dataset LINCS L1000 CMAP Signatures of Differentially Expressed Genes for Small Molecules
Set type: small molecule perturbation
Association: gene-small molecule associations by differential expression of gene following small molecule perturbation
Measurement: gene expression by L1000 assay

Increased expression (61):
TM4SF20, CLC, PRG2, INHBB, SCGB2A2, CHI3L1, CXCL8, S100P, TUBB2A, ETV5, AZGP1, SPINK1, TM4SF4, TMEM158, RAMP1, HEPH, ELANE, TRDV3, CRIP2, HSD17B2, CASP10, ENTPD1, CCL4, SFRP1, ALDOB,
CCND2, DLK1, ALDH1A1, SPON2, FABP6, PON3, TRD, RGCC, LAMP1, IL1R2, FCGBP, MGAM, GNLY, TARP, IPO13, PLAU, MYRF, TGFA, PLVAP, PRSS2, ADO, TGFBR2, LBH, NCAM1, TRIB2,
1060P11.3, MS4A3, EPCAM, DHRS2, NFE2, PDZK1IP1, F2RL1, AGR2, DEFA5, HOPX, TSPAN8

Decreased expression (106):
ACSL3 GSPT2 NR4A2 RABGAP1 LAP3 PRKCI TRIM22 CD9 DCPH1 OLFM1 SNX2 SYBU CDKN1B KRT17 LYPLA1 APPBP2 SLC1A4 SLC16A7 G0S2 MET ATP6V1G1 IFITM1 S100A2 HPRT1 NRIP1
DNM1L ARPP19 CNIH4 GPX3 DLD TNFRSF10B HACD2 APOBEC3B SLC25A36 OSBPL9 IFI27 OAT PRPF4 MPZL1 CETN3 DNAJB1 OXA1L IGKV1-5 IARS2 CTTN SCNN1A KRT14 HOMER2 SIK1 EOGT
DMAC2L PIK3R1 PEG10 ATP6V0B BST2 NAV2 IGKC GNPTAB S100A13 IGL RCN2 CDK4 TFPI2 JCHAIN GPSM2 LEFTY1 MTSS1 USP22 SLC25A4 XBP1 AP1S2 WWP1 IGLL1 CHMP4A SLC25A46
POLR2K TXNDC9 CXCL13 RIDA TOP2A TSNAX EBNA1BP2 ARMCX2 CXCL14 TCEAL4 UBE3C SGK1 C6orf62 ERBB3 YWHAZ USP1 ETS2 CCL19 ADCY1 ATF1 RPIA PTGES XPO7 MTHFD2 F3
HDGFL3 APOBEC3A PSMG1 MRPS30 GGH CFTR
